Organism: Homo sapiens
Source: Enrichr library LINCS L1000 Chem Pert
Set type: genes differentially expressed after treatment with a drug or compound
Resource: https://clue.io/

Up-regulated or higher (43):
- NMU (neuromedin U)
- COL6A1 (collagen type VI alpha 1 chain)
- LTBP3 (latent transforming growth factor beta binding protein 3)
- SEL1L3 (SEL1L family member 3)
- GSE1 (Gse1 coiled-coil protein)
- CXCL12 (C-X-C motif chemokine ligand 12)
- ME1 (malic enzyme 1)
- SERPINE2 (serpin family E member 2)
- THY1 (Thy-1 cell surface antigen)
- CDC42BPA (CDC42 binding protein kinase alpha)
- PPT1 (palmitoyl-protein thioesterase 1)
- PEG3 (paternally expressed 3)
- DCAF6 (DDB1 and CUL4 associated factor 6)
- PLS3 (plastin 3)
- LPL (lipoprotein lipase)
- TIMP3 (TIMP metallopeptidase inhibitor 3)
- PDGFRA (platelet derived growth factor receptor alpha)
- TCF4 (transcription factor 4)
- SLC1A1 (solute carrier family 1 member 1)
- GHR (growth hormone receptor)
- ATP2A3 (ATPase sarcoplasmic/endoplasmic reticulum Ca2+ transporting 3)
- COL1A2 (collagen type I alpha 2 chain)
- GPM6A (glycoprotein M6A)
- VWA5A (von Willebrand factor A domain containing 5A)
- NTS (neurotensin)
- CRYAB (crystallin alpha B)
- NUPR1 (nuclear protein 1, transcriptional regulator)
- GPX3 (glutathione peroxidase 3)
- CPVL (carboxypeptidase vitellogenic like)
- ANXA4 (annexin A4)
- DNAJC12 (DnaJ heat shock protein family (Hsp40) member C12)
- PTGS1 (prostaglandin-endoperoxide synthase 1)
- HOXA5 (homeobox A5)
- UCP2 (uncoupling protein 2)
- POSTN (periostin)
- COMP (cartilage oligomeric matrix protein)
- ABCC3 (ATP binding cassette subfamily C member 3)
- KDELR3 (KDEL endoplasmic reticulum protein retention receptor 3)
- PFKM (phosphofructokinase, muscle)
- PPFIBP1 (PPFIB scaffold protein 1)
- IGFBP5 (insulin like growth factor binding protein 5)
- SCD (stearoyl-CoA desaturase)
- TFPI2 (tissue factor pathway inhibitor 2)

Down-regulated or lower (156):
ADM ADO ADORA2B ADRB2 AHR ALDH1A3 APOLD1 AQP3 ARL4A ARL4C ATF3 BACH1 BAMBI BARD1 BCL10 BMP4 BRD2 BTG1 CCNE2 CCNF CCNL1 CD24 CDC25A CDC42EP4 CDCA4
CDK5R1 CDKN2AIP CEBPB CHIC2 COA1 CREB1 CXCL8 CXCR4 DCLRE1C DDIT4 DNAJB1 DNAJB9 DUSP4 DUSP5 DUSP6 DYRK2 EGR2 EIF4A1 EIF5 ETS2 F2RL1 F3 FASTKD5 FBXL12 FBXO5
FEM1B FEM1C FN1 FOSL1 FOXC1 FZD7 GADD45A GADD45B GEM GNAS GTF2B HES1 HOXA1 HSPA6 IER2 IER3 IER5 INSIG1 IRS2 ISG20 ISG20L2 JUN JUNB KDM3A KLF10
KLF4 KLF5 KLF6 KRT14 KRT6B LDLR MAD2L1BP MAFB MAFF MAT2A MCL1 MED13 MED17 MYC NEDD9 NET1 NFIL3 NFKBIA NKX3-1 NRG1 NRIP1 NTRK2 NUP153 NUP62 NXT1
PDGFA PELO PFKFB3 PHLDA1 PHLDA2 PLAGL2 PLK2 PLPP3 PMAIP1 POLR1C PPP1R15A PTGER4 PTHLH RAP2B RBM15 RGCC RHOB RLF RPL37A RPP38 RRAS2 RYBP SACS SERPINB2 SERTAD2
SERTAD3 SGK1 SIK1 SLC30A1 SMAD3 SNAI2 SNRK SOCS6 SOX9 SPRY2 SRSF7 SUV39H1 TACSTD2 TGFBR2 TGIF1 TICAM1 TIPARP TNFAIP3 TOB2 TSC22D2 TUBB2A UPP1 VEGFA WEE1 WSB1
XBP1 ZCCHC8 ZFAND5 ZFP36L1 ZFP36L2 ZNF267

Set: LJP006 MDAMB231 3H-alvocidib-0.12
